# CPC008 VCAP 6H-ncgc00182357-01-10.0

Organism: Homo sapiens
Source: Enrichr library LINCS L1000 Chem Pert
Set type: genes differentially expressed after treatment with a drug or compound
Resource: https://clue.io/

Up-regulated or higher (33):
- NREP (neuronal regeneration related protein)
- DICER1 (dicer 1, ribonuclease III)
- EDA (ectodysplasin A)
- HSP90B1 (heat shock protein 90 beta family member 1)
- PAX4 (paired box 4)
- BSPRY (B-box and SPRY domain containing)
- RNF34 (ring finger protein 34)
- BCL11A (BCL11 transcription factor A)
- ALDOB (aldolase, fructose-bisphosphate B)
- ITGA2 (integrin subunit alpha 2)
- KANSL1L (KAT8 regulatory NSL complex subunit 1 like)
- AKAP8L (A-kinase anchoring protein 8 like)
- PDE4DIP (phosphodiesterase 4D interacting protein)
- CEP97 (centrosomal protein 97)
- EML3 (EMAP like 3)
- ZNF586 (zinc finger protein 586)
- EPS15 (epidermal growth factor receptor pathway substrate 15)
- KLHL21 (kelch like family member 21)
- HSPH1 (heat shock protein family H (Hsp110) member 1)
- MELK (maternal embryonic leucine zipper kinase)
- MIA2 (MIA SH3 domain ER export factor 2)
- ABCA4 (ATP binding cassette subfamily A member 4)
- INVS (inversin)
- GNRHR (gonadotropin releasing hormone receptor)
- CEP68 (centrosomal protein 68)
- ADD3 (adducin 3)
- PTK2B (protein tyrosine kinase 2 beta)
- CLU (clusterin)
- CAPRIN1 (cell cycle associated protein 1)
- SYNGR3 (synaptogyrin 3)
- PLCE1 (phospholipase C epsilon 1)
- IRS4 (insulin receptor substrate 4)
- CALU (calumenin)

Down-regulated or lower (14):
- ANKRD26 (ankyrin repeat domain 26)
- BCAT1 (branched chain amino acid transaminase 1)
- CCDC33 (coiled-coil domain containing 33)
- CCDC40 (coiled-coil domain 40 molecular ruler complex subunit)
- CDK5RAP3 (CDK5 regulatory subunit associated protein 3)
- CMPK1 (cytidine/uridine monophosphate kinase 1)
- CPA2 (carboxypeptidase A2)
- CPNE3 (copine 3)
- DCP1A (decapping mRNA 1A)
- DCPS (decapping enzyme, scavenger)
- IFT122 (intraflagellar transport 122)
- PLXND1 (plexin D1)
- QTGAL (queuosine-tRNA galactosyltransferase)
- ZSCAN16 (zinc finger and SCAN domain containing 16)
